Gene list: RS 67333
Species: Homo sapiens
Database: Enrichr library Proteomics Drug Atlas 2023
Set type: proteins whose abundance changes after treatment with a compound
Resource: https://www.nature.com/articles/s41587-022-01539-0

Up-regulated or higher (148):
- REEP1 (receptor accessory protein 1)
- FGD1 (FYVE, RhoGEF and PH domain containing 1)
- TNFRSF21 (TNF receptor superfamily member 21)
- CEP44 (centrosomal protein 44)
- CELSR3 (cadherin EGF LAG seven-pass G-type receptor 3)
- SDCBP (syndecan binding protein)
- BICRA (BRD4 interacting chromatin remodeling complex associated protein)
- NME3 (NME/NM23 nucleoside diphosphate kinase 3)
- ATP6V1F (ATPase H+ transporting V1 subunit F)
- H1-4 (H1.4 linker histone, cluster member)
- RBM20 (RNA binding motif protein 20)
- LSM3 (LSM3 homolog, U6 small nuclear RNA and mRNA degradation associated)
- DBI (diazepam binding inhibitor, acyl-CoA binding protein)
- HOXA10 (homeobox A10)
- HYPK (huntingtin interacting protein K)
- YWHAQ (tyrosine 3-monooxygenase/tryptophan 5-monooxygenase activation protein theta)
- KDM4B (lysine demethylase 4B)
- SKP1 (S-phase kinase associated protein 1)
- MRPL50 (mitochondrial ribosomal protein L50)
- FDFT1 (farnesyl-diphosphate farnesyltransferase 1)
- B4GAT1 (beta-1,4-glucuronyltransferase 1)
- ZNF267 (zinc finger protein 267)
- ZNF516 (zinc finger protein 516)
- TCF12 (transcription factor 12)
- POLR2J (RNA polymerase II subunit J)
- TRIM23 (tripartite motif containing 23)
- PLAUR (plasminogen activator, urokinase receptor)
- ATP5F1D (ATP synthase F1 subunit delta)
- TBC1D13 (TBC1 domain family member 13)
- CHDH (choline dehydrogenase)
- HPCAL4 (hippocalcin like 4)
- UBQLN1 (ubiquilin 1)
- SOX4 (SRY-box transcription factor 4)
- ZNF711 (ZFX family zinc finger ZNF711)
- CALM2 (calmodulin 2)
- RPL26 (ribosomal protein L26)
- ARL6IP6 (ARF like GTPase 6 interacting protein 6)
- IFIH1 (interferon induced with helicase C domain 1)
- PFDN5 (prefoldin subunit 5)
- NQO2 (N-ribosyldihydronicotinamide:quinone dehydrogenase 2)
- PLEKHM1 (pleckstrin homology and RUN domain containing M1)
- HAUS7 (HAUS augmin like complex subunit 7)
- PLOD2 (procollagen-lysine,2-oxoglutarate 5-dioxygenase 2)
- GNB5 (G protein subunit beta 5)
- EID2 (EP300 interacting inhibitor of differentiation 2)
- XTBD1 (XRN2 binding domain containing 1)
- CYBA (cytochrome b-245 alpha chain)
- TMEM200A (transmembrane protein 200A)
- OSBPL7 (oxysterol binding protein like 7)
- TIMM8B (translocase of inner mitochondrial membrane 8 homolog B)
- DESI1 (desumoylating isopeptidase 1)
- PFKFB4 (6-phosphofructo-2-kinase/fructose-2,6-biphosphatase 4)
- DCTPP1 (dCTP pyrophosphatase 1)
- MYL3 (myosin light chain 3)
- SLC35A3 (solute carrier family 35 member A3)
- CR2 (complement C3d receptor 2)
- COMMD6 (COMM domain containing 6)
- SEPTIN7 (septin 7)
- ELF3 (E74 like ETS transcription factor 3)
- TPM4 (tropomyosin 4)
- DCTN2 (dynactin subunit 2)
- LRP4 (LDL receptor related protein 4)
- IL10RB (interleukin 10 receptor subunit beta)
- ABCA13 (ATP binding cassette subfamily A member 13)
- USP42 (ubiquitin specific peptidase 42)
- FRY (FRY microtubule binding protein)
- B2M (beta-2-microglobulin)
- ZNF567 (zinc finger protein 567)
- PTMA (prothymosin alpha)
- PROS1 (protein S)
- TMUB1 (transmembrane and ubiquitin like domain containing 1)
- PLA2G15 (phospholipase A2 group XV)
- ITGB8 (integrin subunit beta 8)
- MIGA1 (mitoguardin 1)
- DCLRE1B (DNA cross-link repair 1B)
- PGLS (6-phosphogluconolactonase)
- YAE1 (YAE1 maturation factor of ABCE1)
- SRI (sorcin)
- EPB41L4B (erythrocyte membrane protein band 4.1 like 4B)
- HIF1A (hypoxia inducible factor 1 subunit alpha)
- SGTB (small glutamine rich tetratricopeptide repeat co-chaperone beta)
- COX5A (cytochrome c oxidase subunit 5A)
- TSPAN3 (tetraspanin 3)
- CNPY2 (canopy FGF signaling regulator 2)
- NOP10 (NOP10 ribonucleoprotein)
- NDUFAB1 (NADH:ubiquinone oxidoreductase subunit AB1)
- GLI2 (GLI family zinc finger 2)
- RPLP2 (ribosomal protein lateral stalk subunit P2)
- PJA2 (praja ring finger ubiquitin ligase 2)
- CCNDBP1 (cyclin D1 binding protein 1)
- SELENBP1 (selenium binding protein 1)
- KDM3A (lysine demethylase 3A)
- SGSM1 (small G protein signaling modulator 1)
- NACC2 (NACC family member 2)
- COMMD8 (COMM domain containing 8)
- NUCB1 (nucleobindin 1)
- ENPP5 (ectonucleotide pyrophosphatase/phosphodiesterase family member 5)
- BPTF (bromodomain PHD finger transcription factor)
- MRC2 (mannose receptor C-type 2)
- BCAS2 (BCAS2 pre-mRNA processing factor)
- ATP5PF (ATP synthase peripheral stalk subunit F6)
- FDX1 (ferredoxin 1)
- LGALS1 (galectin 1)
- RNASEH2C (ribonuclease H2 subunit C)
- PRKCH (protein kinase C eta)
- CCDC112 (coiled-coil domain containing 112)
- ALDH1A1 (aldehyde dehydrogenase 1 family member A1)
- MPV17L2 (MPV17 mitochondrial inner membrane protein like 2)
- COMMD3 (COMM domain containing 3)
- PFDN4 (prefoldin subunit 4)
- FHOD3 (formin homology 2 domain containing 3)
- ZNF226 (zinc finger protein 226)
- ATP23 (ATP23 metallopeptidase and ATP synthase assembly factor homolog)
- ZCCHC24 (zinc finger CCHC-type containing 24)
- PTPRU (protein tyrosine phosphatase receptor type U)
- PBLD (phenazine biosynthesis like protein domain containing)
- PDCD4 (programmed cell death 4)
- CDK10 (cyclin dependent kinase 10)
- RB1CC1 (RB1 inducible coiled-coil 1)
- DOHH (deoxyhypusine hydroxylase)
- SCD (stearoyl-CoA desaturase)
- NUP62 (nucleoporin 62)
- TNNC2 (troponin C2, fast skeletal type)
- GINS2 (GINS complex subunit 2)
- CERS2 (ceramide synthase 2)
- GATC (glutamyl-tRNA amidotransferase subunit C)
- FOXP1 (forkhead box P1)
- UBE2L6 (ubiquitin conjugating enzyme E2 L6)
- LYPLA2 (lysophospholipase 2)
- NFU1 (NFU1 iron-sulfur cluster scaffold)
- PTGES (prostaglandin E synthase)
- UQCRH (ubiquinol-cytochrome c reductase hinge protein)
- TMEM64 (transmembrane protein 64)
- CHCHD4 (coiled-coil-helix-coiled-coil-helix domain containing 4)
- GM2A (ganglioside GM2 activator)
- ALDH8A1 (aldehyde dehydrogenase 8 family member A1)
- PCDH1 (protocadherin 1)
- LTBP1 (latent transforming growth factor beta binding protein 1)
- PCSK6 (proprotein convertase subtilisin/kexin type 6)
- NARF (nuclear prelamin A recognition factor)
- PCSK9 (proprotein convertase subtilisin/kexin type 9)
- SERAC1 (serine active site containing 1)
- TIMCC (TIM double twin CX3C motif chaperone)
- TPM3 (tropomyosin 3)
- CSTF2 (cleavage stimulation factor subunit 2)
- GSTO2 (glutathione S-transferase omega 2)
- FAM241B (family with sequence similarity 241 member B)
- HPSE (heparanase)

Down-regulated or lower (143):
ABTB1 ACTB ACTBL2 ACVR1 ADAM22 APOBEC3D ATP5IF1 AZI2 BCL2L12 BCL3 BHLHA15 C2CD3 CASP10 CCDC150 CCDC66 CCDC73 CCDC85B CCDC85C CCN3 CEP85 CMC2 CMTM4 CNTRL CPEB4 CPLANE1
CRCP CST6 DALRD3 DCAF10 DCDC1 DENND2D DERPC DSCAML1 EEF1A1 EIF3C ENSA ERC2 F5 FAM107B FBXL4 FMNL1 FN1 FSTL1 FZD3 GALNT14 GHITM GJC1 GPATCH11 GPN3 GPR180
GRK5 GSE1 HBA1 HSPA12B IGFBP2 IL13RA1 JPT2 JUN KDSR KLHDC3 KLHL23 LRRFIP1 MAX MTFMT MYBPC1 MYO7B MYZAP NAAA NABP2 NAT9 NAXD NDEL1 NEDD4 NEK4 NFE2L2
NPDC1 NPHP3 NRXN3 NUP58 OSTM1 P4HTM PABPN1 PALB2 PEG10 PIGG PIP5K1C PJA1 PLEK POLQ PPARD PPTC7 PRMT2 PSAP PSEN2 RAB36 RAD51B RAD52 RBP1 RCHY1 RETREG1
SDHAF4 SEMA3C SERPING1 SH3YL1 SHANK3 SLC30A6 SLC38A10 SLC38A5 SLC38A7 SLC39A3 SLC43A2 SLC4A3 SLC7A1 SMARCC2 SUCO TAF6L TESK1 TFAP4 TGFB1I1 THBS1 THEM4 TJAP1 TMEM179B TRIM7 TRMT13
TSC22D2 TSPYL4 TTC17 TTLL4 UBIAD1 USP18 VCF1 WASHC4 WTAP WWC3 ZBTB38 ZC3H12C ZFP36L1 ZFYVE27 ZNF114 ZNF414 ZNF430 ZNF548
